Gene set: Oligonucleotides study used, PMC6307807 (Table1)
Species: Homo sapiens
Database: Enrichr library Table Mining of CRISPR Studies
Study: PMC6307807
Set type: hits from tables of published CRISPR screens

Genes (16):
ARID1A, ATF3, CDKN1A, DHRS2, DUSP1, FGF13, FOS, GADD45B, GAPDH, ID2, MYC, RHOB, TP53, TUFT1, VAMP1, ZMYND11
